# DIXDC1

Organism: Homo sapiens
Source: CM4AI KOLF21J CRISPRi Gene Perturbation Atlas, Harmonizome

Up-regulated genes (213):
SLC5A2, C1QL3, SMIM17, GREP1, ERAS, TCP11X2, GPR150, DORIP1, PAMR1, GJB3, RBM3, KLHL35, SLC5A7, MKNK2, LILRB3, CPSF4L, IL21R, ERVW-1, GPR50, TSPAN33, P2RY6, GPX5, CTAGE9, TTLL1, PCDH8,
LRRC15, GDF9, RBM20, SLC10A6, HBA2, COL8A2, C11orf16, FNDC8, GOLGA8K, CIMIP2B, ABRA, CD160, CFAP36, TENT5D, SYNCRIP, ZMYND12, EBF3, HMX1, DLX2, SOWAHA, TRPM8, PLA2G12B, UGGT1, BTC, ERICH6B,
PRM1, LRRC36, RIIAD1, TCAF1, VXN, TAS2R19, GABRR2, ARMC12, PKD2L1, NPAS4, UGT2B7, CHRDL2, S1PR1, G0S2, SFN, OC90, ACER3, SLC28A2, TDRD10, OR2B6, ZNF99, DLX6, LGALS9, LOXL4, CLXN,
TEX13A, GTF2H1, DPPA3, ZFAND3, OR3A3, PLGLB1, TRMT6, HCST, WNT8B, OR4D10, SIX2, DSG3, CELF3, PTGDR, TRPV2, LGALS4, TMPRSS12, ZNF653, C3AR1, ELF4, POU3F2, TADA2A, ATOH1, FIRRM, CARD18,
MYH15, ADAM8, ARHGAP40, ZNF723, TMEM119, METTL21C, TAS1R3, OR52A5, CPED1, LGALS2, LTBP2, NR0B1, SLCO1B3, CCDC137, PHACTR3, ERVV-1, KYAT1, INSL6, DEFB109B, CFAP53, COL19A1, NLRP5, TNNI1, SMLR1, TMT1B,
ITSN2, CDC42EP4, PRSS23, BMP8B, H2BC15, PRR29, HMGN2, GPR26, UCP3, APBB3, UTS2R, RPA4, GOT1L1, MMP12, CACNA1F, THPO, SRBD1, MFF, PITX1, SUN3, CHMP6, PSCA, ACP4, CHIT1, ASCL3,
PGA5, DDC, MS4A15, TYR, EBF4, NUPR1, HAL, LCT, ATP1B3, SHE, COX6A2, TGM2, OSTN, OVCH1, NMNAT3, AHSG, GUCA1C, PEA15, CATSPER1, CYCS, VPREB3, WNT3A, TNFRSF21, PPP1R27, WDR93,
CXCR2, RAB31, DHRSX, TRAF3IP3, SAMD5, ITGB7, BDKRB2, TPPP, SPHK1, MAP3K7CL, ASNS, ZCCHC18, DNASE2B, XKR3, AMIGO1, SAMD15, XK, OPLAH, NDEL1, TMPRSS15, CLN6, PRPF39, GLRX, UBTD2, KLF9,
PLPP4, PARVG, PLCXD3, SPATA9, SLC25A45, GAB1, CYP2A13, MAMDC4, F10, MB, TBX22, CST7, G6PC2
